# Idarubicin-1.5 uM in DMSO-Rat-Primary rat hepatocytes-1d

Organism: Rattus norvegicus
Source: Enrichr library DrugMatrix
Set type: genes differentially expressed in rat or human cells and tissues after a compound
Resource: https://ntp.niehs.nih.gov/drugmatrix/

Up-regulated or higher (258):
Abcc2, Adh1c, Adi1, Adprs, Afg3l2, Agt, Ahcy, Akr1b15, Akr7a3, Anapc11, Ang, Anp32a, Ap1ar, Apcs, Apoa2, Apoc1, Apol9a, Asgr1, Atf3, Atosb, Atp6v0b, Atp6v1a, Azgp1, Bach1, Btg2,
C9, Ca2, Camk2n1, Capg, Ccdc86, Ccng1, Cd302, Cdkn1a, Cdkn1c, Chmp5, Churc1, Cib2, Cideb, Cisd1, Cldnd1, Cnot8, Cnppd1, Comt, Cops6, Copz1, Cox17, Cp, Creg1, Csde1, Ctsl,
Cxcl1, Cxcl10, Cxcl11, Cxcl9, Cycs, Cyp1a2, Cyp2a2, Cyp2c11, Cyp2c6, Cyp2e1, Cyp3a18, Cyp3a23-3a1, Ddit4l, Ddx24, Dgat2, Dnajb9, Dnajc3, Dus1l, Dynll2, Eef1b2, Eef2, Ei24, Eif2s1, Eif3a, Eif3g,
Eif5, Epcam, Ephx1, Etf1, Ethe1, Fabp1, Fabp2, Fam162a, Fam32a, Fbxo7, Fth1, G6pd, Gadd45a, Gbp2, Gc, Gclc, Gclm, Gda, Gdf15, Gfer, Gnmt, Golga7, Gpnmb, Grn, Gsta2,
Gsta3, Gstp1, H1f0, Hcfc1r1, Hectd1, HIST1H4B, Hmox1, Hnrnpf, Hrg, HSD3B, Hspa8, Hspb8, Icam1, Id2, Ifit3, Irf1, Irf7, Isca2, Isg20l1, Itih4, Jtb, Kansl2, Klf4, Klf6, Pnp,
Lamp1, Lamp2, Lamtor1, Ldhal1, Ldhd, Lgals3, Lgals8, LOC100910973, LOC494529, Maml3, Map2k5, Mapk6, Mat2b, Micos10, Mpp1, Mrpl45, Mrpl53, Mrps18b, Msmo1, Ndufa3, Nherf1, Nit1, Nop53, Npc2, Nqo1,
Nr0b2, Nsa2, Nupr1, Osbpl9, Oser1, Osgin1, Ostf1, Pacc1, Pbld1, Pdrg1, Pelo, Perp, Pgk1, Pgrmc1, Phlda3, Pigr, Plin3, Plpp6, Pmvk, Pnpla2, Pold4, Pon1, Ppp1r3c, Prelid1, Prph,
Psma2, Psma4, Psma5, Psmb10, Psmb3, Psmb7, Psmc1, Psmc2, Psmd12, Psmd4, Psmd5, Psme2, Psme4, Ptgr1, Pts, Rab11a, Ran, Rmi1, Rnf10, Rnf114, Rnh1, Rpl12, Rpl23, Rpl32, Rps11,
Rps17, Rps3a, Rsad2, Samd9, Sar1b, Sars1, Sdc2, Sdcbp, Selenop, Serpina10, Serpina3c, Serpina3m, Serpina3n, Serpind1, Serping1, Sertad1, Skap2, Slc17a5, Slc22a1, Slc22a18, Slc35f5, Slc3a2, Slc48a1, Slc4a11, Sod1,
Sod2, Spns1, Srrm2, Srsf5, Srxn1, Stat2, Sult1e1, Swi5, Tcp1, Tgoln2, Tmed7, Tmem176a, Tmem205, Tollip, Trex1, Tubb4b, Txn1, Txnl4b, Ube2b, Ubqln1, Ugdh, Usp18, Usp3, Utp3, Vtn,
Wbp1l, Wbp2, Wdr45, Wfdc2, Wsb2, Ybx1, Ypel3, Zwint

Down-regulated or lower (342):
A2m, Acaa2, Acadl, Acsl4, Acta1, Acta2, Adm, Adora3, Adtrp, Agrn, Akr1a1, Akt1, Alb, Aldh3a2, Alg5, Ankrd13c, Anxa5, Aopep, Apoa1, Apoe, Arf4, Arl2bp, Armc10, Atp5f1c, Atp5f1d,
Atp5mc1, Atp5mc2, Atp5mc3, Atp5pb, Bag2, Banf1, Bex3, Bmp1, Bsg, C1h11orf58, C1qbp, C2, Ca3, Cacul1, Calm2, Calm3, Cav1, Cavin3, Ccl2, Ccn2, Cd1d1, Cd276, Cd63, Cdc42, Cdh1,
Cdipt, Cfl1, Cldn3, Clu, Cnn1, Cnn2, Cnn3, Coa5, Col4a1, Col4a5, Cpb2, Creld2, Csrp1, Cxcl16, Cyp2c22, Dcakd, Ddi2, Ddx42, Decr1, Dis3l, Dlat, Dnpep, Dpagt1, Dpp4, Dram2,
Dsp, Dstn, Dusp2, Dync1i2, Dynll1, Ebpl, Echdc2, Eif4ebp1, Emc10, Enpp3, Erp29, Esam, Esd, Fads1, Fads3, Fam120a, Fbxw5, Fhl2, Fkbp11, Fkbp1a, Flna, Fndc3b, Fundc1, G3bp2, Galnt2,
Gamt, Gbe1, Gdi2, Glod5, Gnb1, Gpm6a, Gpx2, Grhpr, Gstm1, Guk1, Gusb, Gypc, Hadh, Havcr1, Hmga2, Hmgn1, Hmgn3, Hnrnpa1, Hnrnpk, Hnrnpm, Hp, Hprt1, Hsd17b6, Hspa5, Hspe1,
Iftap, Ilk, Itih3, Itpa, Jun, Kcna2, Kdelr2, Kmt5c, Kpna3, Lage3, Lamtor2, Lcn2, Ldha, Lhpp, Lix1l, Lmcd1, LOC120101643, LOC685548, Lsr, Lurap1l, Lypla2, Lyplal1, Maob, Marcksl1, Mbd3,
Mdh2, Mfge8, Mfn1, Mgmt, Mif, Mpc1, Mrpl17, Mrpl28, Mrps33, Mrps35, Msrb1, Mtarc2, Mterf4, Myadm, Myh9, Nap1l4, Ndufa5, Ndufb11, Ndufb5, Nedd4, Nedd8, Nfe2l2, Ninj1, Nipsnap1, Nipsnap3a,
Nisch, Nlgn2, Nme1, Nme2, Nme3, Nnt, Npm1, Nrep, Nsdhl, Nudt21, Ola1, Orm1, P4hb, Pabir1, Palm2akap2, Pawr, Pdcl3, Pdia3, Pdia4, Pdlim1, Pdlim5, Pecr, Pfdn1, Pfdn5, Pgam1,
Pgap6, Picalm, Pitpnb, Pkig, Pkp2, Plat, Plbd2, Plcg1, Plpbp, Plpp2, Pon2, Popdc2, Ppfibp1, Prdx1, Prdx2, Prdx4, Prkd3, Proc, Psat1, Psme1, Ptpn11, Pyroxd2, Rab11b, Rack1, Raly,
Rarres2, Rbbp7, Rbm10, Rbm8a, Rbp1, Rbpms, Rexo2, RGD1561181, RGD1564906, Rhoc, Rnase4, Rnf128, Rnf130, Rnf5, Rnpep, Rpl10, Rpl29, Rpl39, Rps10, Rps19, Rps20, Rps8, Rpsa, Rras, Rras2,
Rrp7a, S100a16, S100b, Sdf4, Sdhd, Sec11a, Sec11c, Selenbp1, Selenof, Selenow, Septin2, Serpinb9, Sert1, Sft2d2, Sh3bgr, Slc25a3, Slc31a2, Slc40a1, Smad5, Sms, Snrpel1, Snw1, Snx3, Sorbs1, Sorbs2,
Sox4, Sparc, Spp2, Sptbn1, Sqor, Srm, Srsf11, Ssr2, Stap2, Stmn1, Stt3b, Stx4, Sub1, Suclg1, Sult1a1, Sypl1, Tacr1, Tagln, Tagln2, Tars1, Tceal8, Tceal9, Tent2, Tes, Tfrc,
Tgif1, Tgm2, Tln1, Tm4sf4, Tmed10, Tmed2, Tmem128, Tmem147, Tmem14c, Tmem43, Tmem97, Tmem98, Tnip1, Tns1, Tpm4, Tpt1, Trak2, Tram1, Trim28, Tsc22d1, Tsen34, Tspan12, Tspan3, Ttc13, Ttyh3,
Tuba1b, Tubb5, Ube2r2, Ubl3, UGT1A6, Uqcrc2, Urod, Usp14, Vmp1, Vps51, Wdr1, Wdr83os, Xpo7, Ybx3, Yipf1, Zfp36l1, Zfp644
